Organism: Rattus norvegicus
Source: Enrichr library DrugMatrix
Set type: genes differentially expressed in rat or human cells and tissues after a compound
Resource: https://ntp.niehs.nih.gov/drugmatrix/

Up-regulated or higher (296):
Prps1, Hmox1, Yars1, Pcbp1, Lrpprc, Glod5, Psme2, Aox1, Ibsp, Psme1, Slc40a1, Cdh1, Rpl29, Ciapin1, Zfp36, Akr7a3, Atad3a, Rpl39, Ptgr1, Mrpl17, Pgam1, Lamtor2, Haao, Tat, Rnps1,
Pon1, Jagn1, Fkbp1a, Psmd4, Gdf15, Psmd6, Slc22a1, Psma6, Psmc2, Rps11, Mfn2, C17h6orf62-ps1, Rps15, Tsku, Ephx1, Eif5b-ps1, Cavin3, Gbe1, Usp5, Reep6, Rpl6, Rpl12, Furin, Fos, Acaa1b,
Ubl3, Pgk1, Gclc, Dars1, Cyp2e1, Pitpnb, Comtd1, Cisd1, Cdv3l1, Ier2, Akr1d1, Taldo1, Abcc3, Cd74, Stbd1, Mfge8, Immt, Akr1b15, Ppa1, Cdipt, Akr1a1, Hspa5, Ppp1r3c, Cfl1, Cycs,
Slc3a2, Hspa8, Gpnmb, Ppcs, G0s2, UGT1A6, Eif2s1, Wdr18, Isyna1, Gclm, Rpl23, Iars1, Psmb4, Rexo2, Pacc1, Acy1, Sts, Eef2, Ftcd, Ubqln1, Gadd45a, Tcp1, Emc10, Cisd3, Nqo1,
Psma4, Slc38a2, Abcb6, Larp4b, Pnpla2, Eef1b2, Ip6k1, Clu, Ifrd1, C5h1orf210, G6pc1, Mrfap1, Hprt1, Brd2, Osgin1, Ndufa3, Prdx1, Prph, Btf3, Tmed9, Ccng1, Hspe1, Bcap31, Kcna2, Srm,
Eif4a1, Eif5, Rpl10a, Rps17, Psmb7, Samm50, Mbl1, Psmd2, Eif3g, Npm1, Kdelr2, Rbbp7, Fbl, Pklr, Tarbp2, Zfp36l1, Rad23b, Pck1, Hmga2, Atp5f1c, Pdcd2, Vdac3, Gstt3, Mif, Rps6,
Wdr83os, Rbis, Gstm1, Mrps35, Irak1, Pdia3, Cuta, Cd14, Bag3, Hnrnpm, Sdcbp, Bpnt1, Cd63, Slc22a18, Ugp2, Nme2, Rps20, Ncln, Ran, Amfr, Tmed7, Oas1k, Ap2m1, Abcc4, Psmb10,
Hspb8, Popdc2, Phb2, Chordc1, Ace, Nop9, Ipo4, Acsl4, Dynll1, Psmc4, Snw1, Swi5, Atp5f1d, Inhbe, Srxn1, Zeb1, Ndufa5, Rps10, Afg3l2, Rpl32, Enc1, Chac1, Atf3, Psmb3, Fam98a,
Timm13, Klf6, Dync1i2, Slc48a1, Fth1, Uba2, Dohh, Tmem41a, Gsr, RGD1564906, Atp5mc1, Rpsa, Banf1, Mgmt, Ugdh, Wdr12, Txn1, Nomo1, Psmc1, Cops4, Gars1, Mrps12, Acaa2, Osbpl9, Hmgn1,
Gsta2, Esd, Selenbp1, Ttn, Mbd3, Psmd3, Gspt1, Tfrc, Nupr1, Septin9, Tmem176a, Zwint, Hmgn3, Rack1, Rps8, Pgrmc1, Srsf5, Mcrip2, Smad5, Bud23, Ndufb7, Use1, Cyp3a18, Insig2, Ptcd3,
C1qbp, Nsun2, Tbce, Rab5if, Snrpel1, Pum3, Pabir1, Atp6ap2, Jun, Abcf2, Nob1, Rps3a, Tnf, ARD1, Ppp2cb, Creg1, Sert1, Usp14, Adss2, RGD1561181, Fkbp11, Ddit4l, Glyatl2, Uqcrh, Herpud1,
Marchf6, Ybx3, Klc1, Usp18, Rpl10, Mogs, Rnf10, Zc3h15-ps3, Rps19, Gstp1, Tmem150a, RGD1563521, Adora3, G6pd, Shfl, Btg2, Pts, Adh1c, Gc, Sars1, Vdac2

Down-regulated or lower (304):
Eci3, Slc22a7, Gk, Acly, Rab38, Cyp3a23-3a1, Avpr1a, Tmem53, Agxt2, Plpp3, P4hb, Ang, Fah, Srsf11, Nnt, C9, Klkb1, Tm4sf4, Slc25a30, Plg, Tbca, Asic3, Snrnp25, RGD1565889, Glul,
Rnf130, Tmem97, Serpina3n, Mvd, Scp2, Plbd1, Notch2, C4bpa, Fdft1, Ltap1, Gjb1, Pttg1ip, Adi1, Nit2, Mdh2, Sigmar1, Slco2b1, Aspg, Echdc2, Alb, Mpc1, Tln2, Pyroxd2, Pgrmc2, Dpyd,
Cyp2c6, Fetub, Dgat2, Asgr1, Cd1d1, Fmo1, Cyb5a, Slco1a1, Baat, Slc27a2, Masp2, Lamp2, Cela1, Mgat4b, Mtch2, Apoa5, Cmpk1, Hsd17b10, Acox1, Serpina3m, Lamtor1, Sccpdh, Aadac, Fbp1, Pxmp2,
Tmbim6, Selenop, Fads1, Pah, Vtn, Cpb2, Rnase4, Hacl1, Sparc, Tmem254, Hibadh, HSD3B, Cyp2c11, Ugt2b15, Cdc42, Carhsp1, Prodh1, Hp, Bckdhb, Atp5pb, Mgst1, Cdo1, C3, Iah1, Nrep,
Fgb, Acadm, Serpina3c, Znrf1, Icam1, Ces1c, Upb1, Smpd1, Sc5d, RGD1565157, Apcs, Hsd17b2, Cdc50a, Pemt, Abhd14b, Pdk4, Apoc1, Ndfip1, Sdf4, Kynu, Cyp1a2, Grhpr, Lhpp, Mcee, Slc2a2,
Selenof, Pbld1, Serpina10, Dmgdh, Abi1, Fbxw5, Calm2, Cp, Serpind1, Grpel1, F10, Serpina11, Rarres2, Pccb, Mat1a, Ebp, Acsl1, Gnmt, LOC120101643, Zfyve21, Mvk, Dhtkd1, Lipc, Tmem256, Fabp7,
C1qa, Vkorc1, Rnls, Cd302, Sdhd, Plaat3, Tuba1b, Sar1b, Stac3, CES5, Rdh11, Sod1, Macrod1, Prodh2, Sult2a1, Abat, Nr0b2, Cyp7a1, Ebpl, Slc25a20, Sult1a1, Npc2, Acadl, Crot, Sult1e1,
Abca8a, Isca2, Rcbtb2, Smim14, Fabp1, Hadh, Abcb11, Apoa2, Msmo1, Cops9, Atp5mf, Fcgrt, Slc6a13, Csad, Echs1, Idi1, Gamt, Dpys, Ahcy, Pdia4, Asgr2, Fads2, Uox, Hacd2, Dio1,
Apoa1, Akr1c14, Pkdcc, Rida, Fahd2a, Adipor2, Slc10a1, Ephx2, Prdx4, Atp5f1a, Tram1, Amacr, Ctsc, Abcc6, Pnp, Adtrp, Nsdhl, Srd5a1, Gckr, Bsg, Rcl1, Dcxr, Acsl3, Serping1, Hadhb,
Urah, Decr1, Lias, Acss2, Cpn1, Slc38a3, Cept1, Cideb, Lrp1, Oaf, Bet1, Spp2, Aadat, Hmgcs1, Insyn1, Azgp1, Nme3, Ccl6, Cox7b, Ndufb8, Pmvk, Cmbl, Cth, Pecr, Tmem14c,
Sub1, Txnip, Ehhadh, Canx, Babam2, Comt, Ndufb5, Sdc2, Lcat, Gck, Cd36, Otc, SULT1C1, Etfb, Acta2, Fmc1, Mtarc1, Itih3, Cyp2c22, Fasn, Dhrs1, Tpsb2, Cxcl12, Nfe2l2, Lactb2,
C18h18orf32, Pigr, Hao2, Mrpl15, Serf2, Slc19a2, Aldh3a2, Gsta3, Hrg, Fcna, Cyp4f6, Cfi, Copb2, Ddc, Rbp1, C4bpb, Pon2, Alad, Tspan12, Cyp51, Nt5e, Ca3, Dram2, Slc66a2, Trap1,
Map2k5, Atp5mc3, Hsd17b6, Mrps5

Set: Acetaminophen-972 mg/kg in Corn Oil-Rat-Liver-1d
